Gene list: Peretinoin_NCI-H2030
Species: Homo sapiens
Database: Harmonizome dataset Tahoe Therapeutics Tahoe 100M Perturbation Atlas
Description: Peretinoin perturbation in NCI-H2030 cell line (Tahoe Therapeutics)
Set type: drug perturbation
Association: gene-drug perturbation associations by differential expression of gene following drug perturbation
Measurement: gene expression by RNA-seq

Increased expression (100):
- PPP3CA (protein phosphatase 3 catalytic subunit alpha)
- CXCL8 (C-X-C motif chemokine ligand 8)
- RPS4Y1 (ribosomal protein S4 Y-linked 1)
- FTL (ferritin light chain)
- TMSB10 (thymosin beta 10)
- HSPA5 (heat shock protein family A (Hsp70) member 5)
- SLC38A2 (solute carrier family 38 member 2)
- MT2A (metallothionein 2A)
- TPD52 (tumor protein D52)
- MYH9 (myosin heavy chain 9)
- TRIO (trio Rho guanine nucleotide exchange factor)
- NEDD4L (NEDD4 like E3 ubiquitin protein ligase)
- RTN4 (reticulon 4)
- HSPA8 (heat shock protein family A (Hsp70) member 8)
- USP3 (ubiquitin specific peptidase 3)
- ERRFI1 (ERBB receptor feedback inhibitor 1)
- PPP2R2A (protein phosphatase 2 regulatory subunit Balpha)
- PABPC1 (poly(A) binding protein cytoplasmic 1)
- RBM39 (RNA binding motif protein 39)
- EEF2 (eukaryotic translation elongation factor 2)
- EIF3H (eukaryotic translation initiation factor 3 subunit H)
- NPM1 (nucleophosmin 1)
- BRD2 (bromodomain containing 2)
- SLC38A1 (solute carrier family 38 member 1)
- ZFAND3 (zinc finger AN1-type containing 3)
- TM4SF1 (transmembrane 4 L six family member 1)
- MKLN1 (muskelin 1)
- WDR43 (WD repeat domain 43)
- EEF1A1 (eukaryotic translation elongation factor 1 alpha 1)
- PUM1 (pumilio RNA binding family member 1)
- CRIM1 (cysteine rich transmembrane BMP regulator 1)
- HSP90B1 (heat shock protein 90 beta family member 1)
- CYRIB (CYFIP related Rac1 interactor B)
- PFDN2 (prefoldin subunit 2)
- EIF1 (eukaryotic translation initiation factor 1)
- ADAM17 (ADAM metallopeptidase domain 17)
- MAP1LC3B (microtubule associated protein 1 light chain 3 beta)
- EIF4A1 (eukaryotic translation initiation factor 4A1)
- TXNRD1 (thioredoxin reductase 1)
- AP2B1 (adaptor related protein complex 2 subunit beta 1)
- RPS5 (ribosomal protein S5)
- RHEB (Ras homolog, mTORC1 binding)
- AKAP13 (A-kinase anchoring protein 13)
- OSBPL9 (oxysterol binding protein like 9)
- TSC22D2 (TSC22 domain family member 2)
- HYOU1 (hypoxia up-regulated 1)
- TPM3 (tropomyosin 3)
- DHX15 (DEAH-box helicase 15)
- PTK2 (protein tyrosine kinase 2)
- HSP90AB1 (heat shock protein 90 alpha family class B member 1)
- SMURF2 (SMAD specific E3 ubiquitin protein ligase 2)
- VEZT (vezatin, adherens junctions transmembrane protein)
- MSN (moesin)
- ZNF292 (zinc finger protein 292)
- APP (amyloid beta precursor protein)
- RPL23 (ribosomal protein L23)
- HNRNPH1 (heterogeneous nuclear ribonucleoprotein H1)
- RPL19 (ribosomal protein L19)
- SPAG9 (sperm associated antigen 9)
- YTHDC1 (YTH N6-methyladenosine RNA binding protein C1)
- PARD3 (par-3 family cell polarity regulator)
- MARCHF6 (membrane associated ring-CH-type finger 6)
- PPP1R15A (protein phosphatase 1 regulatory subunit 15A)
- RPS12 (ribosomal protein S12)
- BMPR1B (bone morphogenetic protein receptor type 1B)
- CHN1 (chimerin 1)
- ANLN (anillin, actin binding protein)
- MACF1 (microtubule actin crosslinking factor 1)
- RPS3 (ribosomal protein S3)
- COG5 (component of oligomeric golgi complex 5)
- MTHFD2 (methylenetetrahydrofolate dehydrogenase (NADP+ dependent) 2, methenyltetrahydrofolate cyclohydrolase)
- NOLC1 (nucleolar and coiled-body phosphoprotein 1)
- SUPT5H (SPT5 homolog, DSIF elongation factor subunit)
- FXR1 (FMR1 autosomal homolog 1)
- FNBP1L (formin binding protein 1 like)
- SPTBN1 (spectrin beta, non-erythrocytic 1)
- QKI (QKI, KH domain containing RNA binding)
- RNF145 (ring finger protein 145)
- HNRNPA1 (heterogeneous nuclear ribonucleoprotein A1)
- UAP1 (UDP-N-acetylglucosamine pyrophosphorylase 1)
- PAWR (pro-apoptotic WT1 regulator)
- EWSR1 (EWS RNA binding protein 1)
- RPL3 (ribosomal protein L3)
- ECT2 (epithelial cell transforming 2)
- EIF4A3 (eukaryotic translation initiation factor 4A3)
- ENAH (ENAH actin regulator)
- RHOA (ras homolog family member A)
- KCMF1 (potassium channel modulatory factor 1)
- ARHGAP29 (Rho GTPase activating protein 29)
- RICTOR (RPTOR independent companion of MTOR complex 2)
- HBS1L (HBS1 like translational GTPase)
- DYRK1A (dual specificity tyrosine phosphorylation regulated kinase 1A)
- YBX3 (Y-box binding protein 3)
- NUP153 (nucleoporin 153)
- CCNL1 (cyclin L1)
- MAPK8 (mitogen-activated protein kinase 8)
- SIK3 (SIK family kinase 3)
- RAB1A (RAB1A, member RAS oncogene family)
- NCKAP1 (NCK associated protein 1)
- PFN1 (profilin 1)

Decreased expression (100):
- PDE4D (phosphodiesterase 4D)
- VIM (vimentin)
- PITPNC1 (phosphatidylinositol transfer protein cytoplasmic 1)
- GAPDH (glyceraldehyde-3-phosphate dehydrogenase)
- THSD4 (thrombospondin type 1 domain containing 4)
- GRAMD1B (GRAM domain containing 1B)
- ERO1A (endoplasmic reticulum oxidoreductase 1 alpha)
- IGFBP3 (insulin like growth factor binding protein 3)
- PM20D1 (peptidase M20 domain containing 1)
- PYGL (glycogen phosphorylase L)
- BASP1 (brain abundant membrane attached signal protein 1)
- IGF2 (insulin like growth factor 2)
- SVIL (supervillin)
- ROBO2 (roundabout guidance receptor 2)
- FAM107B (family with sequence similarity 107 member B)
- TPM4 (tropomyosin 4)
- COXFA4L3 (cytochrome c oxidase associated subunit FA4L3)
- ARHGAP26 (Rho GTPase activating protein 26)
- NEBL (nebulette)
- SHANK2 (SH3 and multiple ankyrin repeat domains 2)
- SERPINE2 (serpin family E member 2)
- EFNA5 (ephrin A5)
- KYNU (kynureninase)
- LDHA (lactate dehydrogenase A)
- OSMR (oncostatin M receptor)
- S100A6 (S100 calcium binding protein A6)
- MYOF (myoferlin)
- DOCK5 (dedicator of cytokinesis 5)
- EHBP1 (EH domain binding protein 1)
- FTH1 (ferritin heavy chain 1)
- KTN1 (kinectin 1)
- BICC1 (BicC family RNA binding protein 1)
- ATXN1 (ataxin 1)
- MAML3 (mastermind like transcriptional coactivator 3)
- CYP1B1 (cytochrome P450 family 1 subfamily B member 1)
- SMOC1 (SPARC related modular calcium binding 1)
- SOX4 (SRY-box transcription factor 4)
- RAD51B (RAD51 paralog B)
- IGFBP4 (insulin like growth factor binding protein 4)
- CSGALNACT1 (chondroitin sulfate N-acetylgalactosaminyltransferase 1)
- GLIS3 (GLIS family zinc finger 3)
- DST (dystonin)
- UTRN (utrophin)
- EIF4G3 (eukaryotic translation initiation factor 4 gamma 3)
- VCL (vinculin)
- ZBTB20 (zinc finger and BTB domain containing 20)
- EGFR (epidermal growth factor receptor)
- ZMYND8 (zinc finger MYND-type containing 8)
- NHSL1 (NHS like 1)
- ZFHX3 (zinc finger homeobox 3)
- LAMB1 (laminin subunit beta 1)
- ALCAM (activated leukocyte cell adhesion molecule)
- SEMA3A (semaphorin 3A)
- SAMD4A (sterile alpha motif domain containing 4A)
- TBC1D8 (TBC1 domain family member 8)
- BMP5 (bone morphogenetic protein 5)
- RNF213 (ring finger protein 213)
- ITGA2 (integrin subunit alpha 2)
- KCNMA1 (potassium calcium-activated channel subfamily M alpha 1)
- FOXP1 (forkhead box P1)
- VPS13B (vacuolar protein sorting 13 homolog B)
- WWTR1 (WW domain containing transcription regulator 1)
- AGAP1 (ArfGAP with GTPase domain, ankyrin repeat and PH domain 1)
- IMMP2L (inner mitochondrial membrane peptidase subunit 2)
- DYNC1H1 (dynein cytoplasmic 1 heavy chain 1)
- HLA-E (major histocompatibility complex, class I, E)
- ZNF609 (zinc finger protein 609)
- ENO1 (enolase 1)
- ASAP1 (ArfGAP with SH3 domain, ankyrin repeat and PH domain 1)
- LOC102724023 (glutamine amidotransferase class 1 domain containing 3B)
- STC1 (stanniocalcin 1)
- HSP90AA1 (heat shock protein 90 alpha family class A member 1)
- RPLP1 (ribosomal protein lateral stalk subunit P1)
- HLA-A (major histocompatibility complex, class I, A)
- GPRC5A (G protein-coupled receptor class C group 5 member A)
- CAVIN1 (caveolae associated protein 1)
- TPM1 (tropomyosin 1)
- BABAM2 (BRISC and BRCA1 A complex member 2)
- CLIP1 (CAP-Gly domain containing linker protein 1)
- ASH1L (ASH1 like histone lysine methyltransferase)
- DENND5B (DENN domain containing 5B)
- PTPRJ (protein tyrosine phosphatase receptor type J)
- UGDH (UDP-glucose 6-dehydrogenase)
- CUX1 (cut like homeobox 1)
- MARCKS (myristoylated alanine rich protein kinase C substrate)
- PCNX4 (pecanex 4)
- TMEM131 (transmembrane protein 131)
- LRRFIP1 (LRR binding FLII interacting protein 1)
- CMIP (c-Maf inducing protein)
- NTN4 (netrin 4)
- SCD (stearoyl-CoA desaturase)
- PGK1 (phosphoglycerate kinase 1)
- HLA-B (major histocompatibility complex, class I, B)
- CYP24A1 (cytochrome P450 family 24 subfamily A member 1)
- NR4A2 (nuclear receptor subfamily 4 group A member 2)
- TOP2A (DNA topoisomerase II alpha)
- BIRC6 (baculoviral IAP repeat containing 6)
- RSPO3 (R-spondin 3)
- SUPT3H (SPT3 homolog, SAGA and STAGA complex component)
- MAP3K20 (mitogen-activated protein kinase kinase kinase 20)
